# Nucleus Protein Composition PMID16615899

Organism: Homo sapiens
Source: Enrichr library HDSigDB Human 2021
Set type: gene signatures collected for Huntington's disease research
Resource: https://www.hdinhd.org/

Genes (199):
RBM14-RBM4 NFU1 PNPT1 PYCR2 TRIM28 HNRNPA1L2 NPM1 CYP51A1 EIF4A3 DDX5 KRT13 RBMX MYBBP1A EFTUD2 LGALS3BP SRRT DDX39B DEK SF3A3 UGT1A6 CYB5R3 MACROH2A1 HNRNPM SMARCE1 NUMA1
HNRNPC H2AC18 ALYREF CBX5 RALA RBM3 SRRM1 ALDH18A1 CANX EWSR1 TPR FUBP1 KRT6C SARNP SFPQ RBPMS2 MTA2 HNRNPA0 SMARCC2 RAB7A SNRNP70 H1-0 KRT7 H2AC8 ATP1A1
DLAT KRT20 UGT2B10 PRPF8 TOP1 SLC12A2 BSG TARDBP CALD1 KRT18 HNRNPD CHD4 PRPF19 ATP5IF1 SNRNP200 PDIA6 NOP2 KRT79 FUS HNRNPA1L3 CELF1 SNRPA MATR3 SEC61B SRSF1
KRT6A H2AZ1 HNRNPU KRT14 H2AJ H1-3 CCAR1 COLGALT1 HNRNPAB SNRPD1 PLEC U2AF2 OXCT1 PABPN1 RBM14 H2AC19 MTREX UGT2B11 DYSF RALY SSR1 SF3B6 H1-2 PDHX ATP2A2
SERPINH1 SRPRA HNRNPA1 H2BC13 ACIN1 LMNB1 NOP58 H2AX KRT90P UGT2B17 TOMM70 KHDRBS1 TRIM33 SEPTIN9 KRT17 DDX39A NONO H1-4 SUMO1 ITGA2 UGT2B15 DNM2 HNRNPK MRPL46 SFXN1
KRT15 GTPBP4 VIM API5 DKC1 RBPMS H1-1 KRT19 ERP29 MCM4 FADS1 H1-5 NOP10 SNRPB2 HNRNPCL1 SF3B3 KRT10 VAPA GNL3 BCAP31 SRSF7 PCK2 HNRNPA2B1 HNRNPCL4 HNRNPA3
EPHX1 PTBP1 DDX17 UGT2B7 TJP1 FAR1 H2AC4 CHTOP HNRNPCL2 SNU13 SPTB DDX21 PNN KRT6B UGT2B28 KRT8 SNRPE SLC25A24 LMNA KRT5 SF3A1 FLNB FLNA KRT74 PGRMC2
MTDH ARL1 FBL RBBP7 RRBP1 EBP TCERG1 SMARCA5 ACSL5 RALB HDAC2 MYOF DHX9 PRPF40A ARF6 SF3B1 CYFIP1 UGT2B4 EPPK1 SORBS2 SRSF6 NOP56 AHNAK PPIB

Study: PMID:16615899
